Organism: Homo sapiens
Source: DSigDB
Evidence: expression signature from Connectivity Map microarrays

Down in HL60 cells (5):
- PTGER3 (prostaglandin E receptor 3)
- DMP1 (dentin matrix acidic phosphoprotein 1)
- ABO (ABO, alpha 1-3-N-acetylgalactosaminyltransferase and alpha 1-3-galactosyltransferase)
- POLH (DNA polymerase eta)
- IFT74 (intraflagellar transport 74)

Up in MCF7 cells (16):
- PMAIP1 (phorbol-12-myristate-13-acetate-induced protein 1)
- INHBE (inhibin subunit beta E)
- NUAK2 (NUAK family kinase 2)
- TNFAIP3 (TNF alpha induced protein 3)
- GDF15 (growth differentiation factor 15)
- ATF3 (activating transcription factor 3)
- DDIT3 (DNA damage inducible transcript 3)
- GADD45A (growth arrest and DNA damage inducible alpha)
- OASL (2'-5'-oligoadenylate synthetase like)
- AKIP1 (A-kinase interacting protein 1)
- VEGFA (vascular endothelial growth factor A)
- EGR1 (early growth response 1)
- DDIT4 (DNA damage inducible transcript 4)
- BHLHE40 (basic helix-loop-helix family member e40)
- SLC7A11 (solute carrier family 7 member 11)
- MAFF (MAF bZIP transcription factor F)

Up in PC3 cells (4):
DUSP1, ATF3, EGR1, CXCL2

Compound: proadifen
